Organism: Homo sapiens
Source: Harmonizome dataset LINCS L1000 CMAP Signatures of Differentially Expressed Genes for Small Molecules
Set type: small molecule perturbation
Association: gene-small molecule associations by differential expression of gene following small molecule perturbation
Measurement: gene expression by L1000 assay

Increased expression (84):
1060P11.3, A2M, ABCC5, ACKR1, ADIRF, ALDH1A3, ANPEP, AQP1, AQP3, C1QA, C1QB, CADM1, CCL2, CCL8, CCN1, CD14, CD163, CD59, CD74, CD9, CD93, COTL1, CSRP2, CTSZ, CXCL9,
DSP, EXPH5, FCER1G, FOLH1, FOS, FZD7, GADD45A, GPM6B, GPX1, GPX3, HCLS1, HES1, HLA-DPA1, HLA-DQA1, HLA-DQB1, HLA-DRA, ID1, ID4, IER3, IGFBP2, IGFBP7, JUP, KIF5C, KLHL24, KRT14,
LDHB, LYN, MAFB, MAOA, MFAP5, MT1E, MT1F, MT1M, NPTX2, NR3C1, NUAK1, P2RX5, PCK1, PECAM1, PERP, PLVAP, RTN1, SAT1, SDC2, SERPING1, SFN, SFRP1, SNX11, SOD2, SORBS1,
SPARCL1, SPRY1, SST, TGM2, TMEM158, TRA2A, TYROBP, VAMP8, ZNF91

Decreased expression (18):
- AKR1C3 (aldo-keto reductase family 1 member C3)
- ALCAM (activated leukocyte cell adhesion molecule)
- CCNA2 (cyclin A2)
- EFS (embryonal Fyn-associated substrate)
- FGFR2 (fibroblast growth factor receptor 2)
- HPGD (15-hydroxyprostaglandin dehydrogenase)
- HSPA8 (heat shock protein family A (Hsp70) member 8)
- IMPA2 (inositol monophosphatase 2)
- MAGED1 (MAGE family member D1)
- NEDD9 (neural precursor cell expressed, developmentally down-regulated 9)
- NRIP1 (nuclear receptor interacting protein 1)
- PAPSS2 (3'-phosphoadenosine 5'-phosphosulfate synthase 2)
- PCLAF (PCNA clamp associated factor)
- RRM2 (ribonucleotide reductase regulatory subunit M2)
- SUV39H1 (SUV39H1 histone lysine methyltransferase)
- TLR4 (toll like receptor 4)
- TYMS (thymidylate synthetase)
- XBP1 (X-box binding protein 1)

Gene list: BRD-K92571446_WZ-3105_MCF7_24_h_0.04_um
